# Ppara Deficiency mouse GSE6864 sample 659

Organism: Mus musculus
Source: Enrichr library Gene Perturbations from GEO
Set type: genes differentially expressed after knockdown, knockout, mutation or overexpression of the named gene
Resource: http://www.ncbi.nlm.nih.gov/geo/

Up-regulated or higher (346):
2010106E10Rik, Abcg2, Abcg5, Abhd17c, Actn4, Akp3, Akr1a1, Alad, Amn, Anxa13, Anxa2, Anxa4, Aoc1, Ap2m1, Ap2s1, Apoa1, Apoa4, Apob, Apoc3, Apol9b, Aprt, Arpc2, Arrb1, Asah2, Atp5if1,
Atp5mk, Atp6ap2, B4galnt2, Bag1, Baiap2l1, BC094435, Bsg, C2, Calml4, Casp1, Casp8, Ccl25, Cct5, Cdhr5, Cdipt, Cdkn2b, Ceacam1, Ces2a, Ces2e, Chgb, Chka, Chmp2a, Cideb, Ckmt1, Cldn3,
Cldn7, Clec2h, Clint1, Clrn3, Clta, Cltc, Cndp2, Coa3, Comt, Copz1, Coro2a, Cox4i1, Coxfa4, Crip1, Cst6, Gip, Ctnna1, Ctsc, Ctse, Ctss, Ctsz, Cubn, Cyfip1, Cyp3a25, Cyp4b1,
Cyp4f14, Cystm1, Dad1, Dazap2, Dcxr, Ddc, Dgkz, Dmbt1, Dnajc7, Dnpep, Gpt, Dsp, Dstn, Dusp6, Edem3, Eef2, Efhd2, Eif4a2, Eif4h, Eif6, Epcam, Eps8l3, Fam13b, Fcgbp, Fos,
Fth1, Gabarap, Gars1, Gdi2, Gkn1, Gkn2, Gm13363, Gm2710, Gm3150, Gm5526, Gm8225, Gpd2, Gsta4, Gsto1, Gstp1, Guca2a, Guca2b, H1f2, H2-T23, H2az1, H2bc13, H2bc4, Hadh, Heph, Hexa,
Hint1, Hkdc1, Hsd17b2, Id1, Idh3b, Idh3g, Ifi27l2b, Ifi35, Ifih1, Ifit1, Ifit3, Ifrd1, Il18, Isg15, Itch, Itpk1, Jpt1, Jun, Klf4, Klk1, Krt18, Krt19, Krt20, Krt8, Lad1,
Lamp1, Lap3, Lct, Ldha, Leap2, Lgals3, Lgals3bp, Lgals4, Lgals6, Lgals9, Lmo7, LOC100044627, LOC100503055, Lsr, Ly6m, Lypd8, Lypd8l, MARC2, Mcfd2, Mep1b, Mical1, Misp, Mogat2, Morf4l1-ps1, Mrfap1,
Ms4a8a, Mt1, Psap, Muc13, Muc17, Myh14, Myl6, Myo15b, Myo1d, Myo5b, Myo7b, Naca, Ndufa13, Ndufa3, Ndufs1, Ndufs7, Neat1, Nfkbia, Nt5c, Nucb1, Oas1a, Oasl1, Oat, Oaz1, Oaz1-ps,
Odc1, Parp12, Parp14, Parp9, Pde9a, Pepd, Pfn1, Pgd, Pglyrp1, Pigo, Plbd1, Plekhb2, Plin3, Pls1, Pnp, Pnp2, Pnrc1, Pomp, Ppp1r14d, Prap1, Prdx5, Prkcd, Prr13, Psenen, Psmb10,
Psmb5, Psmb6, Psmb7, Psmc3, Ptgr1, Pttg1ip, Pmp22, Pycard, Qdpr, Ran, Rdh7, Reep3, Reg1, Reg3a, Reg3b, Reg3g, Rhpn2, Rnf103, Zfp36, Rnh1, Rpl13a, Rpl17-ps9, Rpl18, Rpl21, Rpl22,
Rpl23, Rpl31-ps17, Rpl35, Rpl38, Rpl4, Rplp0, Rpn1, Rps10, Rps11, Rps24, Rps27l, Rps27rt, Rps28, Rps3, Rps4x, Rps5, Rps8, Rpsa, Rsrp1, S100a10, S100a11, S100a6, Sar1b, Sat1, Sdcbp2,
Sdhb, Sec24c, Sectm1b, Selenof, Selenot, Sema4a, Septin5, Serpinb1a, Serpinb6a, Sesn1, Skil, Skp1, Slc16a1, Slc25a3, Slc34a2, Slc35b3, Slc39a4, Slc40a1, Slc44a4, Slc7a9, Smpd2, Smpdl3a, Snrpd2, Snrpe, Snx17,
Snx2, Snx3, Soat2, Spink1, Spint2, Sptssa, Srp54a, St14, Stard10, Stx12, Stx7, Sult1b1, Syngr2, Taldo1, Tcim, Tcn2, Tff1, Tff2, Tff3, Tjp3, Tkt, Tm4sf20, Tm4sf5, Tm6sf2, Tmed2,
Tmem140, Tmem208, Tmigd1, Tmsb4x, Tob1, Tor1aip2, Tpi1, Trim25, Tuba1b, Tuba4a, Ubb-ps, Uba52, Ugt2b34, Uqcrc1, Uqcrc2, Uqcrh, Vamp8, Vmp1, Xpnpep1, Ywhae, Zg16

Down-regulated or lower (254):
Csrp1, Rpl36a, Eif4a1, Dbi, Myl9, Prxl2a, Cela3b, Ephx2, Dbp, Gm16374, Rpl7, Akr1c12, Acox1, Igkv15-103, Jund, Iglv1, H2-Eb1, LOC433053, Ace, Por, Slc25a20, Aldh1b1, Tpm2, Slc4a7, Rpl35a,
Rpl39, Atp5mc1, Pank3, Gm6788, H2-T13, Gapdh, Klf5, Acy1, Actg2, Kctd12, Acadl, Gstm1, Me1, Pbld2, Mttp, Rpl28, Idh1, Slc27a4, Rps3a1, Treh, Gpx2, Clps, Kdelr2, Cd74, Gm12481,
Tagln, Eef1b2, Aldh3a2, Dynll2, Cda, Dgat2, Got1, Defa-rs10, Igkj1, Gzma, Bpnt1, Igkv12-46, Gsta1, Abcd3, Lyz1, Aco2, Pdk4, Spink4, Ces2c, Slc27a2, Atp5mj, Chchd2l2, Aco1, Aqp1, H2ac23,
Cfl1, Ugt2b5, Rpl13, Tle5, Itln1, Gm7536, Hadhb, Srgn, Fahd1, Cd24a, Cdr2, Slc39a1, Myh9, Glo1, Gdpd3, Atp5pf, Reep6, Casp7, Prr15, Nherf1, Tgfbi, Rps14, Rab9, Ces1f, Sprr2a1,
H2-Aa, Cyp4f16, Maoa, Arglu1, Ptp4a2, Gm19579, Gm12508, Enpep, Tm9sf2, Rps16-ps2, Selenop, Ptprc, Sod1, Atp5mc3, Cat, Acaa2, Rab30, Tgoln1, Etfb, Eif5a, RAB1, Acot8, Fmo5, Cyp4a10, Sparcl1,
Mptx1, Susd2, Rbp2, Igh-VJ558, Calm1, H2-K1, Ndufv3, Arg2, Apoc2, Rbm3, Hsd17b11, Acad11, Slc6a20a, Adh1, Defa24, Cd52, Igkv8-30, Acaa1b, Pdcd4, B2m, Aldh1a1, Atp1b1, Ugt1a10, Actb, Rnase4,
Eci2, Fbp1, Pck1, Entpd5, Rps15a, Defa31, Aspa, Casp6, Rps20, Adamdec1, H2ac18, G6pdx, Gzmb, Cycs, Mdh2, Ada, Lpgat1, Lyz2, Fabp1, Dhrs4, Ace2, Scd2, Aldob, Sec14l2, Actg1,
Eef1a1, LOC630855, Creb3l3, Epb41l3, Slc6a8, Chchd2, H2-Ab1, Rps23, Pnliprp2, Acsl5, H2-Q2, Gm12191, Mme, Cyb5r3, AW112010, Abhd6, Cdc50b, Mgst1, Slc13a2, Dcn, Jchain, Hadha, Rpl37rt, Rps25, Rpl31-ps12,
Prdx1, Tmbim6, Gm13430, Amy2a4, Slc5a4b, Nptn, Abhd17a, Rps6-ps4, Hsd17b4, Ccl5, Cox5a, AY036118, Rps29, Ncoa4-ps, Acadvl, Rpl23a, Retsat, Sgk1, Glrx, Sephs2, Cd36, Slc2a2, Fbp2, Rgs5, Slc25a15,
Slc5a1, Reg4, Abhd3, Atp5f1a, Cpt2, Ubd, Cyp2c65, Cst3, Adtrp, Psme2, Defa-rs2, Rpl27a, Defa5, Crot, Xdh, Eci1, Ca4, Igkv6-20, Egln3, Defa29, Dnase1, Scp2, Pigr, Gm4076, Defa4,
Slc2a5, Ucp2, Ppia, Fabp2

Study: GSE6864
